AASS
Homo sapiens, Harmonizome dataset CM4AI KOLF21J CRISPRi Gene Perturbation Atlas

aminoadipate-semialdehyde synthase. This gene encodes a bifunctional enzyme that catalyzes the first two steps in the mammalian lysine degradation pathway. The N-terminal and the C-terminal portions of this enzyme contain lysine-ketoglutarate reductase and saccharopine dehydrogenase activity, respectively, resulting in the conversion of lysine to alpha-aminoadipic semialdehyde. Mutations in this gene are associated with familial hyperlysinemia. [provided by RefSeq, Jul 2008] (NCBI Entrez Gene Database, 10157)

Set type: gene perturbation
Association: gene-gene perturbation associations by differential expression of gene A following perturbation of gene B
Measurement: gene expression by RNA-seq

Increased expression (275):
C11orf16 CD70 ADGRV1 PHYHIPL PCDHGB7 RGS8 P2RX7 BOLL ETV2 VSTM1 HCN2 CD52 ABCC9 TNFRSF19 CD48 SFRP4 PCDHA11 DRICH1 OR2AG2 EFCAB12 ZPLD1 CNGB1 FAM240C DNAH8 RAB7B
LOC124902694 TBXA2R PMPCA NLRP1 CD101 GCSH TNC FNDC7 TM4SF20 NLRP7 NTRK1 CDH9 GPR162 ENTHD1 FABP12 CRB1 HGD TNNT3 TUBB8 ICAM5 TBATA CYP26A1 ANXA2R SULT6B1 TOR2A
TMC3 ATG4A FBXL16 ZNF32 HES2 CD22 NFE2 ALPK2 SERF1B USP50 TDRD9 ZNF324 SMIM7 NEUROD1 IRX1 CD33 ANKK1 ADCYAP1 P2RY4 THSD8 CPHXL2 TTLL13 WARS1 EIF2S3B HBG1
PROP1 MYH3 TRPC7 OR2T8 CNIH3 TMPRSS5 RTL9 CABCOCO1 CPNE8-AS1 NOTCH2NLB CIMAP1B RAMACL RHEX HOATZ CFAP276 ARMH2 TMEM225B TEX46 GARIN6 SAG FOXC1 HSPA6 TMEM236 TMEM235 CKM
HPR ZBTB12 CLDN5 CCDC13 CCDC15 PCDHB12 MTNR1B SECTM1 TACSTD2 SLC45A2 PCP4L1 UGT2B7 KCND3 HTR3C F5 PRDM7 HAL ALG10B KLRF1 SLC9A3 SLC9A2 ECT2L LANCL1 ZNF541 GABRR1
C2CD4B C2CD4A PCDHGA7 CRHR2 THBD EGR2 DYNLL2 KLK7 ILDR1 HLA-DOB CBX8 C16orf78 CERKL RSPH10B2 KLHL1 GRK1 GRK7 HSPA1L CAMK2B SERINC4 SVOP KCNF1 SLC6A13 SPEF1 TSR2
ERVV-1 GPR150 FBF1 CRABP1 KLHDC4 PCDHAC2 HPGDS CCNA1 NICN1 BTG4 GOLGA8K NKX6-2 RBBP8NL TPPP2 SIGLEC11 SIGLEC15 CA5A LOC124900192 CD27 LYPD5 QRFP CCNI2 MOB2 NYX CCDC170
SLITRK1 MBOAT4 FZD5 FNDC9 ERICH4 TMEM132E SNTN RERGL ITPKA AKR1B10 TRPM1 AMDHD1 PKLR C17orf107 OR56A3 OXGR1 TAS2R42 TAS2R43 RGS13 PRR15L DUOXA1 GRIN1 GH2 KCNJ15 CACNA2D4
ALDH8A1 ACTR3C NLRP6 MYZAP HFE ZNF135 FMNL1 H2AC13 SMIM38 PTPN7 SH3KBP1 MSRB2 GGT1 CACNA1E MYBL1 FZD9 GBA1 GPR160 CDC42EP4 RPS6KA2 FAT1 BDP1 FANCC COBL SELENOP
IKBIP CAMSAP3 MPHOSPH8 PALM3 LRAT PPP1R26 NDUFB9 ZNF414 KLHL8 CIPC ROCK1 IFIT3 STX5 VRK3 SRGAP2C RGS7 ASPSCR1 APP MBTPS1 KCNMB4 ACER3 CDK11B NADK2 COL5A1 LZTR1
ARHGEF19 COX5B RTKN2 PDLIM3 TNFSF11 RBPJ TEN1 PHAF1 IFT74 KCMF1 SIAH1 KIF15 CTBS CFAP161 TCP11L2 DESI2 RAB2A TM2D2 CYB561D1 SUCLG2 ATPSCKMT SASS6 SPATA12 ZNF785 TRAF2

Decreased expression (144):
MT1X, EPOR, KLHL32, MVP, TEX22, AASS, DCLK2, SLC45A1, ADH4, IL17D, ADAMTS18, MRTO4, ARAP2, FBXO32, FAM50A, LMLN, PPP3R1, MOCS1, EMC6, RPL37, PPP4R2, ZNF320, AGBL1, CA10, PRLR,
AIFM2, CD81, NOC2L, CCDC25, PACSIN2, TIMCC, YWHAH, DECR2, SLC25A30, SCN9A, CCL26, SLAIN1, LOC124902436, RIMBP2, LSMEM1, ANKRD53, BMP8B, IAPP, C11orf87, HSBP1L1, PADI4, CIMIP4, UBN2, GNMT, MAP3K4,
SYCE3, WFDC8, AMBP, PANX2, IRF8, SPDYE16, S100A14, AKAP3, CD53, RRH, NYAP1, SPOCK2, SLC6A1, TMEM198, PLGLB2, SLC5A9, EDN1, GTF3C4, GADD45G, TARS1, ZNF773, OTX1, VPS54, STARD3, PTPN11,
TRIR, ACSF3, OSTF1, CXCL3, FKBP4, NDOR1, ALG9, LRRN3, CAPN13, ST6GALNAC6, H4C1, SH3RF2, ADRA2C, PLEKHA7, CLPSL2, SMG1, ZNF189, RPL18A, ZNF747, PPARGC1A, CUL2, CHMP5, HPDL, CBFA2T2, NUTM2G,
MYL9, ZNG1F, APOBEC2, ESPN, SLC38A7, PRDM11, FOXP4, TRIM28, TMEM184C, ZKSCAN4, SRXN1, TOMM5, ESCO1, EXOC5, PLEKHG2, GAS1, PDE2A, GAB3, KLK14, NRG4, ACSL6, TPR, TOMM6, MON1A, MMP16,
CYB5R3, NEGR1, MYBL2, KCNJ11, U2SURP, SPATA32, BHMT, CILP2, C1orf53, SLC28A1, MAOB, PAK4, PLCG1, ARID5B, TLL1, GALR1, ANKRD36, ZBTB37, BRCC3
